Organism: Homo sapiens
Source: Harmonizome dataset GEO Signatures of Differentially Expressed Genes for Gene Perturbations
Set type: gene perturbation
Association: gene-gene associations by differential expression of gene A following perturbation of gene B
Measurement: gene expression by microarray

Increased expression (283):
ACSS1, ADGB, ADGRG4, ADNP2, AFF4, AKR1C4, ALB, ANKRD7, APCDD1L, APOA4, ARHGEF26, ARSI, ATXN3L, BABAM2-AS1, BCL10, BEND3, BIN2, BMAL1, BMP4, BRAT1, BRINP2, BST1, C8G, CALCOCO1, CARMN,
CARTPT, CBLN2, CCNYL2, CCT8L2, CD209, CD248, CDRT15, CELF2, CERCAM, CFC1B, CHST6, CLDN1, CLEC4G, CNST, COMMD9, CPA1, CRADD, CSF2, CTNNA2, CXADR, CXCR2, CXXC5, DCUN1D2, DENND2D, DIAPH3,
DMP1, DNAJB8-AS1, DNM1P46, DOC2B, DPY19L2P3, DRD1, DUXAP9, EDN1, EDN2, EMX1, ENPP5, EXOC3L4, EXT1, F11-AS1, FAM131C, FBLN1, FBXO10, FER1L5, FERMT2, FES, FGB, FGF10-AS1, FGF21, FLJ41170, GALP,
GALR1, GCSAML-AS1, GDF5, GFRA1, GIGYF2, GJB2, GLRA2, GNAT3, GNMT, GPIHBP1, GPSM3, GUCA2B, H4C9, HASPIN, HECTD1, HGFAC, HOXA-AS2, HOXB1, HRES1, HRH4, HS3ST6, HSPC081, HTR1E, IGHV5-78, IGLV1-40,
IGSF1, IHH, IL21R-AS1, INHBA, IPCEF1, IQCF2, ITGA5, ITGB1BP2, ITGB6, IZUMO4, JSRP1, KCNE5, KCNN3, KIRREL3, KLKB1, KRT12, KRT14, KRTAP3-3, L3MBTL3, LAMB3, LDHAL6B, LHB, LHFPL4, LIN28A, LINC00355,
LINC00467, LINC00488, LINC00555, LINC00674, LINC00705, LINC00996, LINC01289, LINC01449, LINC02912, LOC100129461, LOC100130452, LOC100131508, LOC100132686, LOC100288123, LOC100289090, LOC100507140, LOC100507501, LOC101927018, LOC101927131, LOC101927159, LOC101927406, LOC101927411, LOC101927843, LOC101928012, LOC101928167,
LOC101928710, LOC101929164, LOC101929517, LOC151760, LOC152274, LOC219690, LOC286087, LOC338963, LOC339593, LOC57399, LRTM2, LTC4S, LYZL4, MAS1L, MCM5, MED17, MELTF-AS1, METTL1, MFAP5, MGAM, MGAT5, MLLT10, MMP1, MMP3, MPHOSPH9,
MRPL1, MTREX, MUC6, NAG18, NDUFV2-AS1, NEK10, NIPAL3, NIPAL4, NKAPL, NLRP6, NUP155, NXF5, NXPH1, OR10H2, OR1C1, ORM1, P2RY6, PCAT6, PCNX2, PDCD1LG2, PEX1, PIH1D1, PLCH2, PLLP, PMFBP1,
PNOC, PPARGC1B, PRAMEF12, PRG3, PROP1, PSCA, PSG2, PTHLH, PTPRG-AS1, RBBP8NL, RBM28, RCBTB1, RCSD1, RELT, RGL4, RIPPLY1, RIT2, RNASE2, RNASEH2C, RPS6KA2-AS1, S100A5, SAMD5, SBSN, SCGB3A1, SCN10A,
SEMA3G, SERPINE1, SGCZ, SH2B2, SH3GL1P2, SHCBP1, SIDT2, SLC22A17, SLC25A16, SLC35F4, SLC44A3, SLC4A3, SLITRK2, SMAD1, SMC1B, SMIM1, SNTN, SOST, SPATA13, SPATA2L, SPRR2C, STAP1, STARD10, STGC3, STK11,
STRADB, TAMALIN-AS1, TANGO6, TAS2R40, TERLR1, TEX10, TEX35, TGFBI, TH, TIFAB, TMEM100, TMEM179B, TMEM277P, TOX2, TRBV7-8, TRIM33, TRIM78P, TSPEAR, TSSK4, UAP1, UBAP2L, VNN2, VPS11, VPS37B, VWCE,
WNT2B, ZDHHC23, ZNF354A, ZNF418, ZNF473CR, ZNF517, ZNF578, ZNRF4

Decreased expression (188):
NPC1L1 LINC01342 COPG2 SLC17A6 MPEG1 HMG20B CNFN NPW CMTM8 CEBPZ NDUFAF6 LINC00682 GDF9 SMOC1 SP100 KRTAP3-2 TBPL1 PLEKHB2 HELLS YIPF4 SLC14A1 PHF20 TNP1 RHPN2 CYP11A1
THAP2 SIGLEC17P PLA1A KCNJ16 WDR27 APIP OIP5 TFF2 TRPM7 LINC00293 TTL ATOSA BRWD3 EIF3M GPATCH3 WDR86 CCDC71L AMDHD2 PMS2P5 ASTE1 RAP2B RIC8A LOC646214 LOC283038 TAB1
PER2 MGAT4C COL26A1 EDEM1 GLUD1 LOC145678 DDB2 TEX14 ALOX12B OR8D2 LINC01088 DPYSL4 LOC729970 ST7-AS2 TAF6 IL10RA NUP85 UQCC1 TSSK1B PPP1R14C TRAF7 RAB11FIP3 BNIP1 CD160 CITED1
SHROOM2 ZNF430 CRLF1 GPR162 LMBRD2 ZNF350 BCAM CHAT BTNL8 CCNT2-AS1 BCL9 GCH1 DSTN LINC02381 LINC01241 NMU LINC01252 RNF135 ADCY8 SLC47A2 PLEKHA4 LOC100379224 NFKB1 BTBD6 KCTD11
FAM47A PCP4 YES1 SGO1 LOC283731 SPO11 MGC2889 F13B SOAT2 LCE2B PRSS8 MKRN3 ARHGAP15 SCAPER PABPC4 XPOT MST1L TUBA8 PMM2 ABHD8 SRSF7 HIVEP2 PLA2G4F GOLGA8H C1ORF134
LOC101928943 NFIL3 POU6F2 ARHGAP27 CENPC MEIS1 RALGPS1 LOC286191 RAB39B CCDC191 UGT1A MMP13 ARSA ZNF280A SYMPK MYO1F DUSP11 BIVM LINC01550 ANKRD34A LINC00473 SYNDIG1L SMIM11 EXOSC7 LOC101929224
GPR45 HLA-DMA DAB1-AS1 FOXJ3 MADD CRY1 SNRPE LOC101927990 AP3M1 ADAM3B LRRC37A5P FSTL5 YPEL4 TSPAN31 MYH13 KIAA1210 E2F8 PARD6B ARL13B ABL2 CHCHD5 DHX38 KCNC1 GNL1 TMEM140
KANK4 KRTAP10-12 PRPH DKFZP434C153 LY6G5C SPATA31D1 MIGA1 LINC00347 ORC5 TKTL2 CCDC158 RPL13AP17 LOC103611081

Gene set: Bmi-1_KD_GDS2724_102_human_DAOY medulloblastoma cells
Study: GDS2724
Link: http://www.ncbi.nlm.nih.gov/geo/query/acc.cgi?acc=GDS2724
